BRD-K64800655_PHA-793887_HME1_3_h_1.11_um
Homo sapiens, Harmonizome dataset LINCS L1000 CMAP Signatures of Differentially Expressed Genes for Small Molecules

Set type: small molecule perturbation
Association: gene-small molecule associations by differential expression of gene following small molecule perturbation
Measurement: gene expression by L1000 assay

Increased expression (37):
- S100P (S100 calcium binding protein P)
- EGR1 (early growth response 1)
- 1060P11.3
- FXYD3 (FXYD domain containing ion transport regulator 3)
- CXCL8 (C-X-C motif chemokine ligand 8)
- CEACAM6 (CEA cell adhesion molecule 6)
- ZNF91 (zinc finger protein 91)
- IFI6 (interferon alpha inducible protein 6)
- HAMP (hepcidin antimicrobial peptide)
- MEF2C (myocyte enhancer factor 2C)
- CDC42BPA (CDC42 binding protein kinase alpha)
- P4HTM (prolyl 4-hydroxylase, transmembrane)
- PBX1 (PBX homeobox 1)
- OBSL1 (obscurin like cytoskeletal adaptor 1)
- DDX3Y (DEAD-box helicase 3 Y-linked)
- ACKR3 (atypical chemokine receptor 3)
- CD14 (CD14 molecule)
- PPT1 (palmitoyl-protein thioesterase 1)
- ZMAT3 (zinc finger matrin-type 3)
- CIAO3 (cytosolic iron-sulfur assembly component 3)
- FABP1 (fatty acid binding protein 1)
- CLU (clusterin)
- TSPAN13 (tetraspanin 13)
- GTF3A (general transcription factor IIIA)
- IL1B (interleukin 1 beta)
- UBXN4 (UBX domain protein 4)
- FOSB (FosB proto-oncogene, AP-1 transcription factor subunit)
- TPD52 (tumor protein D52)
- WIF1 (Wnt inhibitory factor 1)
- ROBO1 (roundabout guidance receptor 1)
- MYO5C (myosin VC)
- ABAT (4-aminobutyrate aminotransferase)
- BHLHE40 (basic helix-loop-helix family member e40)
- ALDH5A1 (aldehyde dehydrogenase 5 family member A1)
- AMFR (autocrine motility factor receptor)
- LAMB2 (laminin subunit beta 2)
- ATP2A3 (ATPase sarcoplasmic/endoplasmic reticulum Ca2+ transporting 3)

Decreased expression (54):
ADRB2 ALCAM AURKB AXIN1 B4GALT5 BAZ1A CBLB CBR3 CCL5 CCNA2 CCNF CDC25A CDC25B CDCA4 CFLAR CITED2 CRKL CXCL12 DDIT4 DEPP1 EIF5 FZD7 GAS1 GATA3 HERPUD1
HMOX1 HOOK2 HOXA5 KDM3A KRT14 LAMP5 NEFL NETO2 NKX3-1 PLAT RBMS1 RCOR1 RGS2 S100A10 SHB SLC16A3 SNAP25 SPHK1 SPP1 TBX3 TLE4 TNFAIP8 TUBB2A UCHL1 VCAN
WT1 YKT6 ZEB2 ZFP36L2
